AB-99-PR28_10uM
Homo sapiens, Harmonizome dataset NIBR DRUG-seq U2OS MoA Box Gene Expression Profiles

Dose=10uM, Ribavirin, Inosine 5'-Monophosphate Dehydrogenase (IMPDH) Inhibitors;Hepatitis C virus inhibitor targeting IMPDH1 (Novartis, 37542)

Link: https://pubchem.ncbi.nlm.nih.gov/compound/37542
Set type: drug perturbation
Association: gene-drug perturbation associations by differential expression of gene following drug perturbation
Measurement: gene expression by RNA-seq

Increased expression (1):
IMPDH2

Decreased expression (2):
RPS28, ZNF740
